# CRCGN008_HEPG2_24H:N01

Organism: Homo sapiens
Source: Harmonizome dataset Carcinogenome Chemical Perturbation Carcinogenicity Signatures
Set type: small molecule perturbation
Association: gene-small molecule perturbation associations by differential expression of gene following small molecule perturbation
Measurement: gene expression by L1000 assay

1,1-dichloroethane 38.6 um perturbation at 24 h in HEPG2 (Carcinogenome)

Increased expression (32):
- CHN1 (chimerin 1)
- LCN2 (lipocalin 2)
- BACE2 (beta-secretase 2)
- INPP4B (inositol polyphosphate-4-phosphatase type II B)
- CBR3 (carbonyl reductase 3)
- P4HTM (prolyl 4-hydroxylase, transmembrane)
- MYLK (myosin light chain kinase)
- ATP11B (ATPase phospholipid transporting 11B (putative))
- MLLT11 (MLLT11 transcription factor 7 cofactor)
- EGF (epidermal growth factor)
- SSBP2 (single stranded DNA binding protein 2)
- ADRB2 (adrenoceptor beta 2)
- HLA-DRA (major histocompatibility complex, class II, DR alpha)
- CCL2 (C-C motif chemokine ligand 2)
- MAP7 (microtubule associated protein 7)
- TIAM1 (TIAM Rac1 associated GEF 1)
- LOC122526780 (uncharacterized LOC122526780)
- NMU (neuromedin U)
- LPAR2 (lysophosphatidic acid receptor 2)
- ZNF589 (zinc finger protein 589)
- SIRT3 (sirtuin 3)
- ADAT1 (adenosine deaminase tRNA specific 1)
- USP6NL (USP6 N-terminal like)
- NSDHL (NAD(P) dependent 3-beta-hydroxysteroid dehydrogenase NSDHL)
- CYCS (cytochrome c, somatic)
- CCNA1 (cyclin A1)
- CSK (C-terminal Src kinase)
- WDTC1 (WD and tetratricopeptide repeats 1)
- GDPD5 (glycerophosphodiester phosphodiesterase domain containing 5)
- CASP10 (caspase 10)
- PTGS2 (prostaglandin-endoperoxide synthase 2)
- TIPARP (TCDD inducible poly(ADP-ribose) polymerase)

Decreased expression (24):
- ZMIZ1 (zinc finger MIZ-type containing 1)
- IARS2 (isoleucyl-tRNA synthetase 2, mitochondrial)
- LDHD (lactate dehydrogenase D)
- DHRS7 (dehydrogenase/reductase 7)
- HERPUD1 (homocysteine inducible ER protein with ubiquitin like domain 1)
- SLC7A5 (solute carrier family 7 member 5)
- SPAG4 (sperm associated antigen 4)
- PECR (peroxisomal trans-2-enoyl-CoA reductase)
- NVL (nuclear VCP like)
- CHIC2 (cysteine rich hydrophobic domain 2)
- RPF1 (ribosome production factor 1 homolog)
- DDX3Y (DEAD-box helicase 3 Y-linked)
- CDC25B (cell division cycle 25B)
- ACAA1 (acetyl-CoA acyltransferase 1)
- WDR3 (WD repeat domain 3)
- CCP110 (centriolar coiled-coil protein 110)
- RBM34 (RNA binding motif protein 34)
- RNF13 (ring finger protein 13)
- HTN3 (histatin 3)
- LRPAP1 (LDL receptor related protein associated protein 1)
- ZNF175 (zinc finger protein 175)
- CCNH (cyclin H)
- VPS28 (VPS28 subunit of ESCRT-I)
- IL1B (interleukin 1 beta)
